# Gtf2ird1 Lip tissue Knockout GSE81082

Organism: Mus musculus
Source: Enrichr library RNA-Seq Disease Gene and Drug Signatures from GEO
Set type: genes differentially expressed between conditions of a GEO RNA-seq study
Resource: http://www.ncbi.nlm.nih.gov/geo/

Up-regulated or higher (498):
Abca12, Abhd5, AC132444, AC133103, AC168977, Acsf2, Actg1, Actr2, Actr3, Adar, Adh7, AI481877, Ak4, Aldh3a1, Alox12b, Amd1, Ankfy1, Ankrd22, Anln, Antxr1, Anxa2, Anxa8, Apoe, Apol7b, Apol9a,
Apol9b, Aqp3, Aqp5, Aqp9, Aqr, Arap2, Arc, Arg2, Arhgdib, Arhgef12, Arhgef26, Arsk, Asns, Ate1, Atf7ip, Atp1a1, Atp1b3, Atp2a2, Atp6v1a, Atp6v1b2, Avpi1, B2m, Barx2, BC026585, Bicc1,
Bicd2, Bst2, Btbd3, Btf3, Bzw1, Sp140l2, Cachd1, Calm4, Calr, Cand1, Canx, Capg, Ca12, Casp14, Cast, Cbl, Ccser1, Cct2, Cct3, Cct5, Cct7, Cct8, Cd109, Cd44, Cd74,
Cdc20, Cdcp1, Cdh1, Cdh3, Ceacam1, Cep170b, Cers3, Cfl1, Chit1, Chrm3, Ckap5, Ckmt1, Clic1, Clock, Cltc, Cnfn, Cnot1, Cnot12, Colgalt2, Cotl1, Cpa4, Crct1, Crip2, Csnk1a1, Csnk2a1,
Csprs, Csrp1, Ctnna1, Ctnnd1, Cwc22, Cyp51, Nopchap1, Daam1, Ddx21, Ddx24, Ddx39a, Ddx3x, Defb6, Degs1, Dennd4c, Dhcr7, Dhtkd1, Diaph3, Dio2, Dmkn, Dpysl3, Dsc1, Dsc3, Dsg1b, Dsg3,
Dsp, Dst, Dstn, Dtx3l, Dync1h1, Dynll1, Dynlrb1, Echdc3, Eef1a1, Eef1b2, Eef1g, Eef2, Ehf, Eif2s3x, Eif3a, Eif3c, Eif3d, Eif3l, Eif4a1, Eif4b, Eif4g2, Eif5a, Eif6, Eln, Elovl6,
Emp2, Enah, Eno1, Epgn, Ephb1, Epn3, Eprs1, Ercc4, Esd, Ezr, Fabp5, Fam120a, Fam167a, Fdps, Fgfbp1, Filip1l, Fkbp4, Flg, Flna, Ftsj3, G6pdx, Gdi2, Gltp, Gm10275, Gm15500,
Sp110-ps1, Gm5641, Gnai3, Gpbp1l1, Gpr137b, Gpr161, Gpsm2, Gpx1, Gpx2, Gstm1, Gtf2ird1, H2-Aa, H2-Ab1, H2-D1, H2-Eb1, H2-K1, H2-Q4, H2-Q7, H2-T22, H2-T23, H3f3b, Hdlbp, Hectd1, Hmga1, Hmgn3,
Hnrnpa1, Hnrnpf, Hnrnpk, Hr, Hrnr, Hsp90aa1, Hsp90ab1, Hsp90b1, Hspa1a, Hspa1b, Hspa4, Hspa5, Hspa8, Hspa9, Hspb1, Hspd1, Hsph1, Huwe1, Hyou1, Iars1, Ide, Iffo2, Ifi27l2a, Ifih1, Ifit1,
Ifitm3, Igfbp2, Igsf9, Il17rc, Il20rb, IL1F9, Il6ra, Iqgap1, Irf7, Irf9, Irgm1, Isg15, Ivl, Jak1, Jup, Kctd11, Kdm2b, Kif5b, Kifc3, Klf4, Klk13, Klk5, Klk6, Klk7, Klk8,
Klk9, Kpna2, Kpnb1, Kprp, Krt1, Krt10, Krt14, Krt16, Krt17, Krt24, Krt6a, Krt6b, Krt80, Krtdap, Lbp, Lce1e, Lce1f, Lce1g, Lce3c, Lce3d, Lce3e, Lce3f, Lcp1, Ldha, Ldlr,
Lgals3bp, Lgals7, Lgals9, Limk2, Lmna, Lonp2, Lrba, Lrrc59, Lrrfip1, Lrrn4, Ly6e, Ly6a, Lypd3, Macf1, Map3k11, Mapk6, Mcm9, Mecom, Micu1, Mki67, Moxd1, Msn, Mt2, Mt4, Mybbp1a,
Mycbp2, Myh9, Myo18a, Nars1, Nat8f2, Nbeal2, Ncoa2, Nectin1, Nelfa, Neo1, Net1, Nfe2l2, Nfkb1, Nipal4, Nlrc5, Noct, Nono, Npm1, Ca2, Nsun2, Ntrk2, Nucleolin, Oas1a, Oas3, Oasl2,
Ogfr, Orai1, Ovol1, P2ry1, P4ha2, P4hb, Pa2g4, Pabpc1, Paqr7, Parp12, Parp14, Parp9, Pdia3, Pdia4, Pdia6, Pgam1, Pign, Pkm, Pkp3, Pls3, Pof1b, Polr3g, Ppia, Prdx1, Prdx5,
Prelid1, Prnp, Prr18, Psat1, Psmd1, Psmd2, Psme2, Ptgs1, Ptma, Qars1, Qtgal, Rab25, Rack1, Ran, Rars1, Rbbp6, Rbm25, Rcan1, Rgs12, Ric3, Rigi, Ripk4, Rmp64, Rnf213, Robo1,
Rpl10a-ps1, Rpl11, Rpl13, Rpl18, Rpl19, Rpl23a, Rpl3, Rpl32, Rpl4, Rpl41, Rpl6, Rpl7a, Rplp0, Rplp1, Rpn1, Rpn2, Rps14, Rps18, Rps2, Rps27a, Rps3, Rps4x, Rps5, Rps6, Rps6-ps4,
Rps6ka4, Rps7, Rps8, Rps9, Rpsa, Rptn, Rptor, Rtp4, S100a11, Sack1b, Sack1g, Samhd1, Sat1, Scamp1, Scd3, Scd2, Sdcbp2, Sdr9c7, Sec14l2, Serbp1, Serpinb2, Serpinb5, Sf3b3, Sfn, Sgms1,
Sh3kbp1, Sh3rf2, Shisa5, Slc10a6, Slc14a2, Slc16a14, Slc25a20, Slc2a1, Slc38a6, Slc66a2, Slfn2, Slk, Sltm, Smc1a, Snrnp200, Sostdc1, Sox7, Sp100, Sp110, Spink5, Sprr1b, Sprr2h, Sptan1, Srebf2, Stam2,
Stat1, Stat2, Stip1, Sult2b1, Susd2, Syne2, Tacstd2, Tagln2, Tap1, Tap2, Tapbp, Tbc1d23, Tcp1, Teddm3, Tes, Thbd, Them5, Tiam1, Tie1, Tkt, Tmem72, Tmem79, Tmprss4, Tnfrsf19, Tnfrsf22,
Top2a, Tor1aip2, Tpd52, Tpm3, Tpm4, Trex2, Trim25, Trim29, Trim56, Trip12, Ttc39b, Tuba1c, Tuba4a, Tubb5, Uba1, Ubc, Ubr5, Usp18, Usp4, Vcp, Wnk1, Xpnpep1, Ywhaz

Down-regulated or lower (499):
Ctsl, Fbln2, Echdc1, Krtap11-1, Mb, Ccer2, Gja1, Krtap14, Ctdsp2, Psap, Smpx, Lyz2, Tacc2, Cav1, Cldn1, Tnxb, Slc40a1, Atp5mc3, Per2, Qsox1, Ubb, Gabarap, mt-Co1, Krtap6-1, Gys1,
Krt33a, mt-Co3, Tns1, Slc25a4, Cst6, Psors1c2, Rnase4, Efnb2, Txnip, Krt86, Usp2, Nipsnap2, Tnnc2, Vdac1, S100a6, Tecr, Krtap4-1, Unc5b, Krtap10-4, Alox12e, Krtap4-2, Hipk3, Nfe2l1, Krtap4-8, Krtap2-20,
Selenop, Eif1, Thbs1, Cmya5, Krtap2-22, Anxa6, Dpt, Ctsd, Atp2a1, Cers4, Got1, Itgb1, Hdac5, Gapdh, Sort1, Tppp3, Cux1, Col16a1, Krtap9-1, Tgfbi, Krt15, Mybph, mt-Cytb, Axl, Krt25,
Pgam2, Myoc, Rmnd5a, Krtap16-3, Slc25a3, Krt33b, Cavin1, Fa2h, Sparc, Fxyd3, Actn2, Klk10, Sec14l4, H1f0, Tet3, Smpd1, Stim1, Acsbg1, Igfbp5, mt-Co2, Obscn, Msmo1, AI661453, Atp5f1c, Krt73,
mt-Nd3, Tpi1, Agrn, Cryab, Eno3, Ccdc80, Krtap3-1, Ctsb, Mtrnr2l7, Padi3, Grn, Krtap6-3, Fth1, Krtap9-21, Ak1, Krtap17-1, Crat, Krt4, Plpp3, Pvalb, Timp3, Mcl1, Mpz, Tgm3, Tle5,
Krt13, Fyco1, Dlx3, Eif3f, mt-Nd5, Fstl1, Mylk4, Epas1, Hspb7, Zfp703, Gas6, Ly6d, Crip1, mt-Nd6, Hacl1, Atp2b4, Ccnl2, Mgll, Lgr4, Mmp2, Dmpk, Lrrc15, Aplp2, Krt83, Krtap21-1,
Ppp1r12b, Lpl, Tbx15, Hspb6, Thbs4, Cs, Pde4dip, Krt84, Cyp26b1, Pdk4, Pinlyp, Cd36, Cfl2, Ccn2, Vamp2, Myl1, Far2, Lama5, Col5a2, Krtap9-22, Perp, Coq8a, Col6a3, Ltbp3, Serinc3,
Col4a1, Nxf1, Kif1c, Afdn, Dcn, Lap3, Creg1, Coch, Gan, Zbtb20, Krt5, Krtap8-1, Eef1a2, Elovl4, Ece1, Emp1, Myom2, Mylpf, Col1a1, Ptms, Ucp2, Dag1, Ivns1abp, Eif4a2, Pfkm,
Serpinb3a, Gm29216, Cd34, Pdha1, Krtap16-1, Phldb1, Ogdh, Hal, Igfbp7, Hspg2, Aox4, Gpam, Synpo2, Snrnp70, Hopx, Myot, Rplp2, Mtch1, Ttn, Srsf6, Pkp1, Krtap4-7, Atp1b1, Krtap22-2, Krtap3-3,
Ddx17, Nfic, Ybx3, Elovl3, Bin1, Ppl, Plec, Krtap19-3, Anapc5, Calcoco1, Ank, Glul, Cd164, Xirp2, Lamc1, Flnc, Krtap6-7, Tnc, Krt79, Col1a2, Cpm, Lmod2, Cxcl12, Dbp, Neb,
Pdlim3, Elovl1, Tead1, Lrp4, Lars2, Krtap9-20, Abca1, Ahnak2, Nfix, Krt35, Krtap4-25, Gnas, Clec3b, Cd248, Cd81, Nrap, Nfib, Myoz1, Krtap6-5, App, Lgals1, Loricrin, Acox1, Myh4, Cxcl14,
mt-Nd4l, Hspb8, Krt2, Itih5, AC149090, Sgk1, Sun2, Flg2, Mbnl1, Krtap1-5, Slc44a2, Krtap4-16, Sbsn, Pdk2, Sprr4, Fam234a, S100a3, Mid1ip1, Selenbp1, Ddx5, Arglu1, Atp1a2, Rtn4, Igfbp4, GM28046,
Krtap1-4, Tex264, Rtn2, Scn1b, Tef, Hacd2, Slc20a2, Col6a1, Klhl41, Aqp1, Angptl7, Per3, Fmo2, Pink1, Adamtsl4, Gprc5d, Psapl1, Shisa2, Krtap10-27, Secisbp2l, Krtap2-4, Ano9, Scn4b, Tlcd4, Hba-a2,
H3f3a, Krtap4-22, Gpx4, Mfn2, Fxyd6, Slc6a6, Tsc22d3, Ptpn14, Actb, Cox6a2, Ecm1, Lrp1, Krt87, Rarres1, Aldoa, Des, Leng8, Fcgbp, Sh3pxd2a, Hlf, Vsig8, Coq10a, Gpi1, Serpinf1, Fndc1,
Maf, Nid1, Bsg, Atp5f1b, Ahnak, Krtap15-1, Serpinh1, Pmp22, Asprv1, Col12a1, Gm12551, Trp53inp2, Ptp4a3, GM15662, Pkd1, Col6a2, Tnnt3, Tpt1-ps3, Hbb-bs, Pygm, Krtap6-2, Fmod, Krtap5-5, Map4, Nisch,
Srrm2, Srl, Krtap7-1, Krtap19-2, Rsrp1, Gsn, Ldb3, Nrbp2, Casq1, Gm94, Krt31, Sqstm1, Acacb, Pi16, Cyb5r3, mt-Nd4, Fgfr1, Mpc1, Pnpla2, Sprr2a2, Fn1, Atg9b, Lce1m, Ogt, Mybpc1,
mt-Nd1, Pdzrn3, Krtap28-13, Vat1, Krtap1-3, Camsap3, Kif1b, Laptm4a, Itpkb, Sprr1a, Col3a1, Btg1, Ndufs2, Adss1, Serpina12, Krtap19-5, Cst3, Pla2g2f, Tmem109, Ski, Fosl2, Krtap4-6, Krt27, Thy1, Tnni2,
Atp5f1a, Vim, Fhl1, Mef2d, Mknk2, Ryr1, Rora, Cox4i1, Aco2, Prr9, mt-Atp6, Ndrg2, Ckm, Bcam, Srsf5, Myh1, Wdr26, Slc27a4, Gjb2, Lamp1, Awat1, Naca, Acta1, Tmem38a, Sdr16c6,
Rere, Sgpl1, Tmem65, Krt75, Pdzd2, Tcap, Slc7a8, Tuba1a, Tpm2, Dgat2l6, Col5a1, Mef2c, Krtap19-9b, Serpinb6d, Myom1, Dgat2, mt-Atp8, Tchh, Timp2, Per1, Sptssa, Krt71, Rtn3, Serping1, Krt34,
Got2, Cacna1s, Ltbp4, mt-Nd2, Tpt1, Ckmt2, Krtap3-2, Map1lc3a, Krtap13-1, Faxdc2, Fasn, Fzd1, Plin4, Pbxip1, Tpm1, Cyp2b19, Krt81, Trak1, Prrc2b, Dhcr24, Scd1, Krtap9-3, Col17a1, Bgn

Study: GSE81082
